Organism: Homo sapiens
Source: Enrichr library LINCS L1000 Chem Pert Consensus Sigs
Set type: genes differentially expressed after treatment with a drug or compound
Resource: https://maayanlab.cloud/sigcom-lincs/#/Download

Up-regulated or higher (244):
ACOT9, ACTN1, ADAM19, ADORA2B, AFF1, AGRN, ALCAM, AMIGO2, ANPEP, ANXA1, ANXA3, AQP9, AREG, ASPM, AUTS2, BAZ1A, BID, BIK, BIRC3, CA2, CALML5, CAMK2N1, CAPG, CAV1, CAV2,
CCK, CCL2, CCND1, CCNI, CCR7, CD55, CDC20, CDC42BPB, CDKN1A, CENPF, CERS2, CLIC3, CLPX, CMPK1, CORO1C, COTL1, CRYBG1, CSGALNACT1, CST1, CTNND1, CTSB, CTSS, CTSV, CTSZ, CX3CL1,
CXCL2, CXCL3, CYP27B1, DCBLD2, DEGS1, DENND5A, DIRAS3, DKK1, DKK3, DPYSL3, DRAM1, DUSP3, DYNLT1, ECPAS, EFHD1, EFHD2, EGR3, ELOVL5, ENC1, ENOPH1, EPB41L2, EPHA2, EPPK1, ERBB4, ERBIN,
EREG, EZR, F2RL1, F3, FHL2, FHOD3, FLNA, FLNB, FOSL1, GABRP, GLIPR1, GPM6A, GPR183, GPRC5A, GRB14, GSPT1, HIPK1, HMGA1, HOMER2, HOPX, HOXB6, HSD11B1, IER3, IFNGR2, IGF2BP3,
IL7R, IRAK1, IRS2, ITGA5, ITGA6, ITGB3, ITPRID2, JCHAIN, JPT1, JUN, KCNK1, KCNN4, KIF14, KIF20A, KLF6, KPNA3, KRT23, KRT81, LAMA3, LAMB3, LAMC2, LAMP3, LAP3, LDLR, LEF1,
LEFTY1, LIMS1, LY75, MACF1, MAP4K4, MAPKAPK2, MARCKSL1, MELK, MFSD12, MICAL2, MINK1, MKI67, MMP12, MS4A3, MSN, MT1E, MT1F, MT1G, MT1H, MT1HL1, MT1M, MT1X, MT2A, MTA1, MYBL1,
MYH9, MYO10, MYO5A, NACC2, NETO2, NFKB1, NLRP2, NRGN, NRP1, NT5E, PAK2, PARVB, PDGFC, PEA15, PEG3, PFKP, PHLDA1, PHLDA2, PIEZO1, PLAUR, PLK1, PODXL, PPBP, PRC1, PRKCA,
PRPF4, PTGS2, PTPRE, PTTG1IP, RASSF2, RBMS1, REEP5, RHOB, RNF11, RNF19B, RREB1, RRS1, RUNX3, S100A10, S100A12, S100A7, SATB2, SELL, SERINC5, SERPINB9, SERPINE1, SH2B3, SHTN1, SLC14A1, SLC16A1,
SLC22A4, SLC31A2, SLC39A8, SLC43A3, SLC5A6, SMAGP, SMC1A, SMS, SMURF2, SOAT1, SOX9, SPAG9, SPOCK1, SRC, ST6GAL1, STAR, STK17A, STX1A, SYCP2, TACC3, TACSTD2, TBC1D9B, TFPI, TGFB1, TGM2,
TGOLN2, TIMP1, TM4SF1, TMED5, TMEM158, TNC, TNFRSF10B, TNFRSF12A, TNFRSF21, TP53BP2, TPM1, TPM4, VCL, WDR1, WWC2, YWHAE, ZBED1, ZBTB18, ZYX

Down-regulated or lower (248):
ABCB6, ABHD4, ACTA2, ADAMTS5, ADH5, AKR1B1, AKR1B10, AKR1C1, AKR1C2, AKR1C3, AKR7A2, ALDH1A1, ALDH3A1, ALDH3B2, ALOX5, ANK2, AOPEP, ARMCX6, ASCL1, ASNS, ASPA, ASPN, ASS1, BCAT2, BEX3,
BEX4, BHMT2, BMI1, BNC2, BRIX1, C1QTNF3, C1R, C1S, C2CD5, C3, CCDC86, CCL4, CDC45, CDK1, CEBPD, CFB, CFI, CGRRF1, CHAC1, CHEK2, CIAO3, CLEC3B, CLGN, COG2, COL14A1,
COL15A1, COL16A1, COL3A1, COMMD3, COPS7A, COPZ2, COXFA4L2, CPE, CPNE1, CRBN, CSRP2, CTSK, CX3CR1, CXCL12, CXCL13, CXCL14, CYP4B1, DAAM2, DACH1, DCN, DDIT4, DDR2, DPAGT1, DPT, ECI1,
EED, EGFL6, EMX2, ERGIC3, ESR1, FAP, FAR2, FBLN1, FBLN5, FBXO3, FBXW12, FCGBP, FIS1, FRZB, FXYD1, GAREM1, GAS1, GNPDA1, GOLT1B, GPC3, GPI, GPNMB, GPX2, GPX3, GSTA4,
GTPBP8, GUCY1A1, HADH, HEY1, HILPDA, HLA-C, HLA-F, HNRNPA1, HOXA5, HPGD, HPGDS, HSPA1A, HTR2B, IFI27, IFI44L, IFIT1, IFT20, IGF1, IGFBP5, IRF9, ISLR, ITGAE, ITIH5, ITM2A, KCNE4,
KCNMB4, KDM5D, KLK12, KRT10, KRT19, LACTB2, LGALS3BP, LUM, LYN, MAF, MAGED1, MBP, MECOM, METTL17, MFAP2, MFAP4, MFAP5, MGP, MOXD1, MX1, MXD4, MXRA5, MYLIP, NDUFB7, NDUFS6,
NDUFV1, NQO1, NRCAM, NREP, NUAK1, NUPR1, OAS1, OGN, P4HTM, PCNA, PCOLCE, PDCD6, PDGFRL, PDZRN3, PECR, PEG10, PFN2, PGD, PHGDH, PHYH, PIR, PLTP, PLXDC1, POLR2G, POP5,
PPIC, PPP1CA, PPP1R3C, PRELP, PTN, PTP4A3, PTPRD, PTPRM, PTPRN2, PVALB, PYROXD1, RAB5IF, RAD9A, RARRES2, RBKS, RCAN2, RELN, RET, RFC5, RGS1, RGS2, ROBO1, RPL10, RUNX1T1, SCAF4,
SCAND1, SCGN, SCPEP1, SELENOP, SERPINF1, SGCE, SKP2, SMAD1, SNRNP25, SNTB2, SPAG16, SPINK1, SPON1, SPRY1, SSPN, STAB1, STUB1, SVEP1, TBC1D8B, TCEAL9, TCF4, TCIM, TCN1, TESC, TFF3,
THBS2, TIMP3, TMEM134, TMEM135, TMT1A, TNFRSF11B, TOMM70, TP53, TPBG, TRAPPC4, TRIAP1, TSC22D3, TSKU, TSPAN7, UBE2C, UCHL1, UCP2, UGT2B28, VCAM1, WFDC2, ZBTB20, ZFPM2, ZNF302

Set: ON-01910
